# Hypoxic Sq20B Head Neck GSE87456 1

Organism: Homo sapiens
Source: Enrichr library RNAseq Automatic GEO Signatures Human
Set type: genes differentially expressed between conditions of a GEO RNA-seq study

Up-regulated or higher (250):
NUP88, POLE3, BORA, PAK1IP1, CCT3, H4C8, GSR, OXNAD1, MRPL9, CCNA2, FASTKD2, GSDMC, MRPS18C, FARSB, DCUN1D5, UTP23, AARSD1, RIOX2, MRPL21, H1-1, POLR1H, DUSP12, NIFK, SF3A3, KPNA2,
NUP42, CDC20, MRPL46, AIRIM, HIF1A, C1QBP, PA2G4, GCLM, MRPS28, RP11-61N20.3, TOMM5, C11orf98, WDR12, BIRC5, TPRG1, DNAAF2, CUL3, RAN, LNP1, PNO1, MTDH, MRPS16, HMMR, AATF, UTP15,
KARS1, KNOP1, TOMM70, LTV1, EXOSC2, RBM3, BRIX1, ADSL, CDCA8, RPF2, SCFD2, RSL1D1, UBE2J2, QTRT2, CRCP, POLR3K, NEU3, DIS3L, NNMT, MRPS10, NUP35, EIF2B3, AURKA, MRPS23, COA6,
RRS1, RRP15, SFXN4, ELAVL1, POP1, MRPL36, DTD2, MRPL20, TMEM138, QRSL1, MRPL57, PDCD2L, GTF2H3, SLC25A12, WDR77, TIPIN, TRIM16L, TIPRL, UMPS, NDUFAF2, FH, ABCG2, TAF1A, RNASEH1, MRPL58,
EIF4A1, ILF2, PRKAG1, DBF4, CCT4, POLR1B, CEP41, DDX10, NOP2, PHF5A, TRIM16, UTP14A, SEH1L, PRMT3, FGF2, RANBP1, RUVBL1, H2AC6, NOC3L, EARS2, MRTO4, RPL7L1, BTF3L4, PSMA5, RBL1,
PRPF4, SFXN2, HDDC2, NOP16, ZNF620, AUNIP, JTB, WDR3, COA7, ISG20L2, METTL2B, EXT1, SBDSP1, MTIF2, SERP1, PPIL1, SLC7A11, RNF126, EMG1, PTHLH, RCL1, GABPB1, TSEN2, PINX1, MRPL35,
POLR3C, GEMIN5, FDXACB1, ZNF473, ERVMER34-1, ATF4, LIAS, TRIM59, DNAJA2, POLR3G, KMT5A, BZW2, RP11-345J4.5, KNSTRN, RIOK1, NOL11, POLR1E, FKBP4, UTP18, GNL3, AIMP2, DCAF13, UFSP1, UTP6, ODC1,
RXRA, CENPV, ARIH2, PRMT5, NIP7, MTPAP, DFFA, WDR75, NUFIP1, HYLS1, NOP56, CAV2, PMS2, CDC20P1, LIN52, MRPL3, SLC25A15, PUM3, MCTS2, CENPL, ASF1A, PDIK1L, AEN, WDR43, EIF5A,
CIAO1, HPDL, TIMM9, C9orf78, DDX21, HSPA9, POLR2G, SLC25A33, MTA2, NSUN2, TIMM10, PLK1, KIF20A, CNBP, EBNA1BP2, GTPBP4, SLC25A32, QNG1, UBE2G2, PLS1, NME1, CDKN3, OGFOD1, H2AC4, NDUFAF4,
HOXA9, ZSCAN12, RGS7, ZNF587B, BAG2, ADH1C, DEPDC1, MRPL47, RABEPK, SURF2, DLGAP5, NSMAF, XTBD1, GOSR1, KMO, HOXA11, MTARC1, DDX28, MRPS18B, CCNB1, SCO1, PTGES, AFG2B, ZNF239, HOXA10

Down-regulated or lower (250):
SEMA5B, AFF1, PCSK9, PEG10, ERO1A, SIK2, NIPA1, TMEM47, CFAP96, PPP1R3G, SLCO4A1, FAM13A, IGSF3, PDZD2, CRISPLD2, GBE1, TCAF2, MTURN, CHD6, NLRP2, HELZ, PDK1, ANGPTL4, ASB2, COL4A1,
HERC3, HERC2P2, SERPINE1, TNIK, MYO6, ATRN, KDM4B, STARD4, SORL1, AFDN, PLEKHA8P1, FAT4, TUBA1A, PFKP, TG, LPIN1, ST8SIA6, EGFR, COL17A1, KLF7, SLC5A3, CH17-472G23.4, ZNF713, TSC22D2, ALDOC,
HK2, KCTD11, PRDM10, PGM1, CCN4, ETS2, BNIP3, RP11-155G14.5, RORA, LPIN3, CLIC5, RP11-61L23.2, ERRFI1, POFUT4, P4HA2, NLRP3P1, KMT2C, SDAD1P1, SLCO1B3, NEDD9, RCOR2, NID1, DYNC1H1, TCAF2P1, UNC93A,
SAMD4A, DAPK2, MOB3A, MYH9, SLITRK6, PPP1R3B, HILPDA, FN1, RLF, SLC1A6, ARLN, WASF2, KDM3A, HEG1, RP11-310H4.6, MT1X, RRAGD, RP11-2G1.3, ACOT1, SCN4B, PAM, TYMS, NKD1, PGK1, PTGS1,
ITGA5, FRY, NTN1, SESN3, BHLHE41, DPYSL2, PNMA2, TMEM95, GOLGA8B, PRELID2, LOXL2, PIK3IP1, NAV2, MXD4, FRAS1, ENO2, ZNF841, ACSS2, BHLHE40, MIDEAS, PFKFB3, CST8, LDHAP4, CMB9-22P13.1, RAB8B,
ADM, CPOX, BNIP3L, CDKL2, GNRH1, WFS1, YEATS2, LBH, AHNAK2, LPIN2, TEP1, WFDC3, HLA-V, SYDE1, LDHA, ATXN1, SYNJ2, ARRDC3, ZNF395, RIMKLA, GPR146, PNRC1, ATP2B4, RALGAPA2, P4HA1,
PPP4R1L, CCNG2, QSOX1, ANKRD37, VLDLR, CDC42P2, CEMIP2, RP11-298A10.1, IL1RAP, AC026348.1, FKBP9P1, CA9, PPP1R3C, AMPD3, SHANK2, BNIP3P1, AHNAK, PFKFB4, FOSL2, KIAA1549L, RASSF4, OTUB2, INSIG2, FAM168A, FAM162A,
KLF12, MAP7D2, MNMIP1, FLG, AP000769.1, PPFIA4, EFEMP2, C8orf58, LIMCH1, ZNF292, FAM47E-STBD1, CEP250, ADGRV1, GABRE, TSPAN5, LPCAT1, SYNE2, HIVEP2, TMEM45A, SLC2A1, EGLN1, INSR, PNCK, FGF11, TPBG,
EGLN3, PLA2G4D, MXRA5, ZNF318, CDON, MLLT3, PTPRB, WDR45B, KLF13, CHST15, ZNF160, DNAH11, GDE1, SLC2A3, RPL17P50, ITGAM, MANBA, SMAD3, GOLGA8A, TUBAL3, ZFYVE1, SFXN3, GLG1, NDRG1, PLOD2,
PLSCR4, PGAM1, C2orf72, MXI1, ANKZF1, HK1, ITGB6, ACAP1, ADAM2, PLAGL1, LACTB, FILIP1L, MAF, RGS16, LOX, STC1, FOXN3, DYNC2I1, RNF24, PAG1, KCNMB4, SNX33, SLA, BACH1, TTC4P1

Study: GSE87456
